Salmonella typhimurium Macrophage 4hr GSE67427
Homo sapiens, Enrichr library RNA-Seq Disease Gene and Drug Signatures from GEO

Study: GSE67427
Set type: genes differentially expressed between conditions of a GEO RNA-seq study
Resource: http://www.ncbi.nlm.nih.gov/geo/

Up-regulated or higher (498):
ABTB2, ACOD1, ACOT9, ACSL1, ACSL4, ACTB, ADA, ADAM19, ADAMDEC1, ADAR, ADGRE2, ADM, ADPRS, AIDA, ALCAM, ANPEP, ANTXR2, ANXA1, ANXA2, ANXA5, APOBEC3A, APOBEC3G, APOL1, APOL2, APOL3,
APOL6, AQP9, ARHGEF11, ARID5A, ARL5B, ARL8B, ATF3, ATF5, ATP10A, B2M, B4GALT5, BAALC, BAG1, BAK1, BASP1, BATF, BATF2, BAZ1A, BCL2A1, BCL3, BIRC3, BLVRA, BLZF1, BST2, BTG1,
C6orf62, CALHM6, CALM1, CASP4, CASP7, CCL20, CCL3, CCL3L3, CCL4, CCL4L2, CCL5, CCL8, CCNL1, CCR7, CD163, CD274, CD300E, CD38, CD40, CD44, CD48, CD83, CDC42EP2, CDCA4, CDKN1A,
CEBPD, CFB, CFLAR, CKB, CLIC1, CLIC4, CMPK2, CMTR1, CNDP2, CNP, COXFA4L3, CREG1, CSF3, CSRNP1, CTNNBL1, CTSL, CTSS, CXCL10, CXCL11, CXCL2, CXCL8, CXCL9, CYLD, CYP27B1, CYRIA,
CYTH1, CYTH4, DDX3X, DDX60, DDX60L, DENND5A, DHX58, DNAAF1, DNAJA1, DNAJB6, DNAJC3, DRAM1, DTX3L, DUSP1, DUSP2, DUSP5, DYNLT1, EBI3, EDEM1, EHD1, EIF1, EIF2AK2, EMP1, EPSTI1, EREG,
ETV3, ETV7, EXOSC9, FBXO6, FCER1G, FCGR2A, FGD2, FNIP2, FSCN1, FSD1L, G0S2, GADD45B, GBP1, GBP2, GBP4, GBP5, GCH1, GK, GLUL, GNB4, GNS, GOLGA4, GPBP1, GPR132, GPR183,
GRAMD1A, GREM1, GRINA, GSDMD, GTF2B, GTPBP1, H3-3B, HAPLN3, HCK, HELZ2, HERC5, HERC6, HIF1A, HK2, HLA-A, HLA-B, HLA-C, HLA-E, HLA-F, HNRNPM, HSP90B1, HSPA1A, HSPA1B, HSPA5, ICAM1,
IDO1, IER3, IFI16, IFI27, IFI35, IFI44, IFI44L, IFI6, IFIH1, IFIT1, IFIT2, IFIT3, IFIT5, IFITM1, IFITM3, IGFBP4, IL10, IL10RA, IL12B, IL15, IL15RA, IL1A, IL1B, IL23A, IL27,
IL2RA, IL4I1, IL4R, IL6, IL7R, INHBA, INSIG1, IRF1, IRF2, IRF7, IRF8, IRF9, ISG15, ISG20, ITGB8, ITPKC, JAK2, JUNB, KARS1, KCTD12, KIAA0040, KLF6, KYNU, LACTB, LAMP3,
LAP3, LCP2, LGALS3BP, LGALS9, LILRA5, LILRB1, LILRB2, LILRB3, LILRB4, LIMK2, LITAF, LMNB1, LSS, LY6E, MAP1LC3A, MAP3K8, MAP4K4, MAPKAPK2, MARCKS, MARCO, MASTL, MCL1, MCOLN2, MFSD12, MMP19,
MNDA, MOV10, MPZL1, MSC, MT1E, MT1G, MT1M, MT2A, MTRNR2L1, MVP, MX1, MX2, MXD1, MYD88, MYL12A, MYL6, MYO10, MYO1G, N4BP2L1, NABP1, NADK, NAMPT, NAMPTP1, NAPA, NBN,
NCF1, NCF1B, NCF1C, NCF2, NECTIN2, NFKB1, NFKB2, NFKBIA, NFKBIE, NINJ1, NIPAL4, NLRC5, NMI, NR4A3, NRBP1, NT5C3A, NUB1, NUPR1, NXF1, OAS1, OAS2, OAS3, OASL, OGFR, OGFRL1,
OPTN, OS9, P2RX7, P4HB, PALM2AKAP2, PANX1, PARP10, PARP12, PARP14, PARP9, PCNX1, PDE4B, PDIA3, PFKFB3, PHF11, PI4K2B, PICALM, PIM1, PIM3, PLA2G4A, PLAUR, PLEKHO1, PLSCR1, PML, PNPT1,
PNRC1, PPA1, PPM1K, PPP1R15A, PPP1R15B, PRPF3, PSMA2, PSMA3, PSMA4, PSMA6, PSMB10, PSMB8, PSMB9, PSME1, PSME2, PTGIR, PTGS2, PTPN1, PTPN2, PTX3, RAB8B, RAPGEF2, RASSF4, RBCK1, RBM17,
RELA, RFTN1, RGL1, RGS16, RGS2, RHBDF2, RHOC, RHOG, RIGI, RIN2, RIPK1, RIPK2, RNASE1, RND1, RNF114, RNF144B, RNF149, RNF19B, RNF213, RPL9, RRBP1, RSAD2, RTCB, RUBCN, RUNX3,
S100A10, S100A11, S100A4, S100A6, S100A9, SAMD4A, SAMD9, SAMD9L, SAMHD1, SAMSN1, SAP18, SAR1A, SAT1, SBNO2, SCARB2, SDCBP, SECTM1, SERPINA1, SERPINB1, SERPINB2, SERPINB9, SERPING1, SFT2D2, SHFL, SIGLEC1,
SLAMF1, SLAMF7, SLC1A3, SLC25A28, SLC31A2, SLC43A2, SLCO3A1, SLCO4A1, SLFN5, SMAP2, SMARCA5, SMIM3, SMS, SNN, SNX10, SOCS1, SOCS3, SOD2, SP100, SP110, SPAG9, SQOR, SRGAP2, SRGN, SSB,
SSTR2, STAT1, STAT2, STAT3, STAT4, STAT5A, STOM, TAP1, TAP2, TAPBP, TDRD7, TENT2, TFEC, TFRC, THEMIS2, TIMP1, TLR4, TMEM123, TMEM140, TMEM50A, TMSB10, TMSB4X, TNF, TNFAIP2, TNFAIP3,
TNFAIP6, TNFAIP8, TNFRSF1B, TNFRSF9, TNFSF10, TNFSF13B, TNFSF9, TNIP1, TNIP3, TOP1, TOR1B, TP53INP2, TPM3, TPSB2, TRAF1, TRAF3IP2, TRAFD1, TRIM14, TRIM21, TRIM22, TRIM25, TRIM56, TRIP10, TSPAN33, TXN,
TYMP, UBB, UBC, UBE2D3, UBE2L6, UBE2Z, UGCG, UNC93B1, UPP1, USP15, USP18, VIM, VMP1, WARS1, WTAP, XAF1, XRN1, ZC3H12A, ZC3HAV1, ZFP36, ZFYVE26, ZNFX1, ZNRF2

Down-regulated or lower (497):
ABHD2, ABR, AC010970, ACLY, ACO1, ACP5, ACTG1, ADAM10, ADAP1, ADAP2, AGAP3, AHNAK, AL513122, ALDOA, AMPD3, ANKH, ANXA11, AP1B1, AP2M1, AP2S1, APLP2, APOC1, APOE, ARAP1, ARHGAP30,
ARHGAP31, ARPC1B, ARPC2, ARPC4, ARRB2, ARRDC4, ASAH1, ASAP1, ATP13A3, ATP1A1, ATP2A2, ATP2B1, ATP5F1A, ATP5F1B, ATP6AP1, ATP6AP2, ATP6V0A1, ATP6V0B, ATP6V0C, ATP6V1A, ATP6V1B2, ATP6V1C1, ATXN1, BHLHE41, BID,
BLTP2, BRI3, BTF3, BTG2, C1QA, C3, C5AR1, CALM2, CALR, CALU, CAP1, CAPG, CAPRIN1, CCDC88A, CCND1, CCT2, CCT3, CCT5, CCT6A, CD14, CD276, CD4, CD53, CD74, CD84,
CD9, CEBPB, CERS2, CFL1, CHD4, CLEC5A, CLN8, CLTC, CLUH, CMKLR1, CMTM3, CNBP, COLGALT1, CORO1C, COTL1, CRYBG1, CS, CSF1R, CSRP1, CST3, CSTB, CTSB, CTSD, CTSH, CTSK,
CXCL16, CXCL5, CYB561A3, CYBA, CYBB, CYFIP1, CYP27A1, CYTIP, DAB2, DAPK1, DAZAP2, DDB1, DDX17, DDX21, DDX5, DMXL2, DNAJC5, DNM2, DNMT1, DOCK2, DOK3, DUSP6, DYNLL1, EEF1A1, EEF1B2,
EEF1G, EEF2, EFHD2, EFTUD2, EHBP1L1, EIF3A, EIF3B, EIF3C, EIF3L, EIF4A1, EIF4A2, EIF4B, EIF4G1, EIF4G2, EIF4H, EIF5A, ELOA, ENG, ENO1, F13A1, FAM20C, FASN, FCGRT, FERMT3, FHOD1,
FKBP4, FLNA, FMNL1, FMNL3, FN1, FPR3, FTH1, FUCA1, FUS, G3BP1, GAPDH, GASK1B, GCLC, GM2A, GNA12, GNAI2, GNAS, GNB1, GPNMB, GPR68, GPX1, GPX4, GRB2, GRK2, GRN,
GSN, GSPT1, GSR, GTF2I, HDGF, HDLBP, HIPK2, HLA-DPA1, HLA-DPB1, HLA-DQA1, HLA-DQB1, HLA-DRA, HLA-DRB1, HMGA1, HMOX1, HNRNPA1, HNRNPAB, HNRNPH1, HNRNPK, HNRNPL, HNRNPU, HPCAL1, HSP90AA1, HSP90AB1, HSPA8,
HSPA9, HSPD1, HSPH1, HTRA1, IFI30, IFNGR1, IFNGR2, IL17RA, ILF3, INPPL1, IPO7, IRAK1, ITGA5, ITGB1, ITGB2, ITGB5, JDP2, KANK1, KCNAB2, KHSRP, KIAA0930, KIFC3, LACC1, LAMP1, LAPTM5,
LARP1, LASP1, LCP1, LGALS1, LHFPL2, LIMD2, LIMK1, LIMS1, LMNA, LPL, LPXN, LRP1, LSP1, LTA4H, LTBP2, M6PR, MACROH2A1, MAFB, MAN2B1, MAP7D1, MAPK13, MAPKAPK3, MAT2A, MAZ, MBD4,
MFSD1, MGAT4B, MGLL, MINK1, MITF, MLLT6, MMP14, MMP2, MMP9, MPEG1, MT-CO1, MT-CO2, MT-CO3, MT-CYB, MT-ND1, MT-ND2, MT-ND4, MT-ND4L, MT-ND5, MYH9, MYO1F, MYO5A, NAA50, NACA, NAP1L1,
NARS1, NBPF19, NCKAP1L, NCOA4, NEK6, NFE2L1, NIBAN2, NOP56, NPC2, NPL, NPM1, NRP1, NT5DC2, NUCLEOLIN, NUMB, OAZ1, OLR1, P2RY11, PA2G4, PABPC1, PABPC4, PDCD6IP, PDLIM7, PDXK, PEA15,
PFKL, PFN1, PGD, PID1, PIEZO1, PIK3R5, PKM, PLEC, PLEKHB2, PLEKHO2, PLTP, PLXNA1, PLXNB2, PLXND1, POU2F2, PPARD, PPIF, PPP1R14B, PPP1R9B, PRDX1, PREX1, PRNP, PRPF8, PSAP, PTAFR,
PTBP1, PTMA, PTPN12, PTPN6, PTPRE, PTPRJ, PTTG1IP, RAB31, RAB5C, RAC2, RACK1, RAN, RANBP2, RAPGEF1, RASA4, RASSF2, RCC2, RHOA, RHOQ, RNF130, RNF145, RPL10, RPL10A, RPL11, RPL13,
RPL13A, RPL14, RPL15, RPL17, RPL18, RPL18A, RPL19, RPL23, RPL26, RPL27A, RPL29, RPL3, RPL30, RPL37, RPL4, RPL41, RPL5, RPL6, RPL7, RPL7A, RPL7L1, RPL8, RPL9P8, RPLP0, RPLP1,
RPS10, RPS11, RPS12, RPS13, RPS14, RPS15A, RPS17, RPS18, RPS2, RPS23, RPS24, RPS25, RPS26, RPS27, RPS27A, RPS3, RPS3A, RPS4X, RPS6, RPS6KA1, RPS7, RPS8, RPSA, RXRA, SCD,
SDC2, SDF4, SELENOP, SEMA4A, SERBP1, SERPINE1, SET, SF1, SFPQ, SGK1, SGPL1, SGPP2, SH3BGRL3, SH3BP1, SH3BP2, SH3PXD2B, SH3TC1, SIRPA, SLAMF8, SLC11A1, SLC16A1, SLC16A3, SLC20A1, SLC25A3, SLC25A5,
SLC25A6, SLC2A3, SLC36A1, SLC37A2, SLC39A13, SLC39A8, SLC3A2, SLC4A2, SLC6A6, SLC7A11, SLCO2B1, SNX8, SPARC, SPG21, SPI1, SPP1, SQSTM1, SRC, SREBF2, SRRM2, SRSF1, SRSF2, SRXN1, SSH1, ST3GAL1,
STAB1, STARD7, STEAP3, STIP1, SUN2, SYNCRIP, TALDO1, TBC1D9B, TDP2, TGFBI, TGFBR2, TGOLN2, TIMP2, TKT, TLN1, TLR2, TMBIM6, TMEM119, TMEM138, TNS3, TOMM40, TPD52L2, TPP1, TPT1, TRAF3,
TRIM28, TTYH3, TUBA1B, TUBA1C, TUBB, TWF2, TXNRD1, TYROBP, USF2, USP22, VASH1, VASP, VAT1, VCP, VDAC1, WDR11, WDR81, YBX1, YWHAG, YWHAZ, ZFYVE16, ZMIZ1
